Gene set: KB-R7943
Species: Homo sapiens
Database: Enrichr library LINCS L1000 Chem Pert Consensus Sigs
Set type: genes differentially expressed after treatment with a drug or compound
Resource: https://maayanlab.cloud/sigcom-lincs/#/Download

Up-regulated or higher (246):
RRAGC, CDKN1B, SMAP1, HBP1, WDTC1, DHCR24, AKR1C2, SPRR1B, IFI30, NUPR1, RPS4Y1, LEFTY1, TMEM50B, DAZAP2, CAMK2N1, LIPA, PIP, DYNLRB1, C2CD5, ELOVL5, NDFIP1, PPARG, NTS, PANK3, CLEC2B,
PTX3, ADRA2A, RNASET2, GLO1, PIK3IP1, AGTR1, CALB1, MVD, SERPINI1, FABP7, HSPA13, CDKN1C, CEACAM6, MAFB, RNASE1, TSPAN8, AACS, ADD3, PTER, TSPAN6, PLIN2, SERINC5, RNF128, PIR, SLC30A1,
JADE2, LPIN1, YPEL5, SELENOP, ANK2, RAP2A, TMEM41B, WFDC2, FN1, FABP1, AK4, TFPI, GALNT6, SAT1, EVI2A, SQSTM1, ACACA, SLC39A8, NSDHL, NEBL, TECR, BTG1, LMBRD1, FCGRT, RNF5,
CRBN, TMEM97, GLUL, FRZB, CLIC5, PEX2, FADS1, TBC1D9, ALDOC, TPP1, CNIH4, PNPLA3, CTSS, IFITM3, SERPINA1, FASN, FGFBP1, TFF3, SPRR1A, IDH1, SPINK4, GNG11, IFITM1, VSNL1, CA12,
TYRP1, EBP, SERF2, SEMA6A, RPA3, TMBIM1, GM2A, CD52, TXNDC9, TNKS2, ERLIN2, FAR2, PCSK6, FERMT1, ACAT2, EIF1AY, ACOT9, PYCARD, MAPK6, SLC25A24, PRR13, OPTN, VCAM1, FADS2, CYB5A,
ABHD4, RBP4, DDIT4, CST1, NPC2, SLCO4C1, MUC5B, CETN2, DNAJB9, CFB, ANO10, NRN1, INSIG1, CTSK, MME, GNAI1, RDH11, AKR1C3, RAB13, FDPS, ADIRF, DPEP1, L1TD1, TXNIP, DBI,
CST3, SYT1, TCEA1, SLC27A2, SLC47A1, ASS1, RAB32, FGFR3, HMGCS1, CXCL14, QPRT, GPR137B, GOLPH3L, RAB9A, TM7SF2, LY96, EMP2, CMAS, LPAR1, LDLR, HS1BP3, RAB29, STXBP1, NEU1, IDI1,
CTBS, HSPA2, GPX2, S100A10, DHCR7, MDK, GRN, MYO1D, LTBP1, VPS28, SCD, PTGES, SDCBP, HSD17B7, TOX3, SLC35E2B, OLFM4, FAM171A1, HMGCR, FABP4, ELOVL6, IFITM2, HPGD, CEMIP, CCNG2,
JUND, CEACAM5, ACLY, HTRA1, TGIF1, CREBL2, GULP1, CAPG, CAVIN3, MSMO1, CST4, TMEM176A, MGST3, ACKR3, SC5D, KRAS, FST, SLC2A6, SCML1, FZD5, SPINK1, SCNN1A, PHYH, NAT1, AOC1,
GJA1, NPY1R, ERG28, MDFIC, SQLE, SMPDL3A, SLC6A8, GNPDA1, FDFT1, GGPS1, PLSCR4, ORAI3, HEXB, GCHFR, SREBF2, LSS, ISG20, ACSL3, CD46, BNIP3L, CYP51A1

Down-regulated or lower (247):
SLC7A5, RIOX2, RCAN1, EIF5B, CCT6A, PLXNB2, PWP2, DHX30, TIMM22, POSTN, PRP4K, SSBP2, HLA-A, BID, S100A8, LAMB1, RUFY2, AFG2B, ATP6V1D, GTSE1, SON, ELOA, KANK1, CRISP3, NOP16,
HSPA1A, ACSL1, RRP1B, ANP32B, METRN, RUFY3, ACADVL, SMC1A, ZBTB16, KLHDC4, FHL1, EGR1, SCGB2A1, ODC1, EIF4H, CAVIN1, BCHE, MKI67, HLA-DQA1, WDR43, DMXL2, NCBP1, FGF9, DLC1, PUM3,
ZBTB35, KRT7, EEF1A2, VCPKMT, ADGRF5, POLD1, P4HTM, RGCC, ZNF692, CSAD, UBE2G2, CCP110, GOLGA8A, PROM1, NAXD, HACD2, FMO2, PPRC1, TEX10, RBM28, NAT10, CRYAB, NIP7, PILRB, CA2,
CHD4, PRPF8, LMNB2, ASRGL1, CCDC86, COL4A2, SLC7A1, SRGN, PAXBP1, LSM5, PER2, TRIB1, ZWINT, ABCF2, HTATSF1, SPINK2, TYMS, DNAJC9, DUS1L, GOLM1, DDX42, SCAF4, SF1, RND3, NUP88,
CEP55, NOC2L, IGHMBP2, UBE2S, TLN1, AZGP1, CDC25A, CCT3, CHI3L1, PLK2, DPH2, PDCD11, POLR1E, PLOD1, PBX3, AZU1, WDR46, ANKRD11, FEN1, TPM2, DPT, CUX1, BOP1, RALBP1, AHSA1,
MCM10, ELANE, EIF4G1, EDRF1, EPB41L2, FUT9, OGFOD3, CDC20, LANCL2, JMJD6, RBM25, ORM1, HBD, EXOSC4, LUC7L3, PTCH1, IDH3A, RRP12, ESPL1, DNMT1, KCTD12, RPIA, IGLL1, MRTO4, SPRED2,
RPL10, RRM2, PRC1, PIEZO1, NME1, BMS1, BAMBI, SLC25A37, PSME4, USP4, NOL6, FERMT2, MAGEB2, NSUN6, SSRP1, PPM1G, BACH2, ACTN1, SNCA, CD1E, RRP7A, ZMAT3, PDLIM5, PER1, PABPC4,
RUVBL2, PFAS, EGR2, CCT2, MCM7, YKT6, TSR1, NOP2, TACC1, DUSP2, TESC, MPRIP, PKD2, SHCBP1, EIF3B, ALDH1A2, CTPS1, SPHK1, TGFB2, NFATC3, STUB1, ATF5, MGP, SCG5, SRM,
HSPH1, SNRPE, NUTF2, NOP56, SETD6, ZBTB20, PNN, ZNF551, UTP14A, ADA, RBM26, KIF20A, COPS7A, ELAC2, ANXA3, PSMD2, TSPAN13, CCN2, POLR3E, HSPA4L, NXF1, SPRY1, TCERG1, CCN1, SRRT,
CHORDC1, DDX18, AMOTL2, PDLIM3, GSPT1, NAA15, DNAJC2, PRTN3, EDN1, ABCE1, SYNM, NXN, ABCA1, DDX21, SNRPD1, TDO2, TNFRSF12A, SCGB1D2, MYBL1, ZEB1, NCBP3, SERPINE1
